Set: CPC014 PHH 24H-ei-232-10.0
Species: Homo sapiens
Database: Enrichr library LINCS L1000 Chem Pert
Set type: genes differentially expressed after treatment with a drug or compound
Resource: https://clue.io/

Up-regulated or higher (35):
BMP3, NBR1, DLD, AHCYL2, NRF1, SNHG20, NUBP2, KDM5B, ARPP19, EAPP, IPO4, PATJ, NCR3, AMACR, ADO, MRPL15, MTMR7, USP6NL, MEIS3P1, MUSK, NEU2, DCAF11, OR1D2, ATXN2L, MGRN1,
DIPK2B, PTMA, LGR5, SLC27A3, KCNJ12, ARHGAP28, XBP1, MAP2K2, CTH, PTPN21

Down-regulated or lower (48):
ABHD2, ACADL, ADCY2, AK2, AKR1C1, AMZ2, AOX1, AP3S2, APOC4, APOE, ARMH3, ASGR2, ATP2B2, ATP9A, BCL6, BDH2, BMAL1, BRCA2, BTBD3, CAPRIN1, CCDC81, CD3E, CD7, CDC14B, CEP135,
CGREF1, CLN5, COLGALT2, CRB1, DDX19A, DENR, DHRS2, EMX1, FAM184A, GNG5, HBS1L, HDGFL3, HFE, HNF4A, IKBKE, IL17RC, IL1R1, LGMN, NPM1, POLD4, PSMC6, PVRIG, QTGAL
